CPC005 VCAP 24H-benzamil hydrochloride-10.0
Homo sapiens, Enrichr library LINCS L1000 Chem Pert

Set type: genes differentially expressed after treatment with a drug or compound
Resource: https://clue.io/

Up-regulated or higher (11):
CCL5, DUSP7, RREB1, DDX3X, LAMB4, H3C8, SLC26A1, APRT, TMT1A, ALDH6A1, OPRM1

Down-regulated or lower (14):
- AFF1 (ALF transcription elongation factor 1)
- ALG12 (ALG12 alpha-1,6-mannosyltransferase)
- ARHGAP35 (Rho GTPase activating protein 35)
- ASPN (asporin)
- ATP2A3 (ATPase sarcoplasmic/endoplasmic reticulum Ca2+ transporting 3)
- ATP9B (ATPase phospholipid transporting 9B)
- CHCHD7 (coiled-coil-helix-coiled-coil-helix domain containing 7)
- DAXX (death domain associated protein)
- DDX19A (DEAD-box helicase 19A)
- L1CAM (L1 cell adhesion molecule)
- MTCL1 (microtubule crosslinking factor 1)
- PPP2R3B (protein phosphatase 2 regulatory subunit B''beta)
- ZNF492 (zinc finger protein 492)
- ZNF83 (zinc finger protein 83)
